CPC007 HT29 24H-BRD-K72883421-10.0
Homo sapiens, Enrichr library LINCS L1000 Chem Pert

Set type: genes differentially expressed after treatment with a drug or compound
Resource: https://clue.io/

Up-regulated or higher (40):
ACRV1, ADSS2, AGXT, APRT, ARHGAP28, ASAP3, ATP6V1F, AURKA, BTBD3, C1orf56, CA14, CCDC81, CCL17, CCR1, CD40, CD7, DR1, EPB41L1, EPRS1, FAM149B1, FAM234B, FEZ2, FGA, FOXG1, FXYD5,
GAS8-AS1, GATA3, GGA1, GTPBP4, IL16, ITFG1, KAZALD1, KRT4, LSM14A, PRL, SOS2, SOX11, TOP2A, ZNF821, ZNF83

Down-regulated or lower (50):
- APMAP (adipocyte plasma membrane associated protein)
- EBF2 (EBF transcription factor 2)
- TMED10 (transmembrane p24 trafficking protein 10)
- PRDX6 (peroxiredoxin 6)
- ENPP1 (ectonucleotide pyrophosphatase/phosphodiesterase 1)
- PTPRO (protein tyrosine phosphatase receptor type O)
- C1QB (complement C1q B chain)
- CRYGC (crystallin gamma C)
- ANKRD36BP2 (ankyrin repeat domain 36B pseudogene 2)
- HFE (homeostatic iron regulator)
- DTL (denticleless E3 ubiquitin protein ligase adapter)
- LHX1 (LIM homeobox 1)
- TMEM109 (transmembrane protein 109)
- TCF20 (transcription factor 20)
- TIMM9 (translocase of inner mitochondrial membrane 9)
- NALF2 (NALCN channel auxiliary factor 2)
- CTLA4 (cytotoxic T-lymphocyte associated protein 4)
- MTCL1 (microtubule crosslinking factor 1)
- MAP2K2 (mitogen-activated protein kinase kinase 2)
- ABCG1 (ATP binding cassette subfamily G member 1)
- H2AC11 (H2A clustered histone 11)
- NREP (neuronal regeneration related protein)
- PRRC2C (proline rich coiled-coil 2C)
- BSPRY (B-box and SPRY domain containing)
- CLDN18 (claudin 18)
- EPS8L1 (EPS8 signaling adaptor L1)
- PGRMC1 (progesterone receptor membrane component 1)
- GTF2I (general transcription factor IIi)
- EP300 (EP300 lysine acetyltransferase)
- CDC14B (cell division cycle 14B)
- COMMD4 (COMM domain containing 4)
- ABCB6 (ATP binding cassette subfamily B member 6 (LAN blood group))
- CD81 (CD81 molecule)
- ANKRD12 (ankyrin repeat domain 12)
- EML3 (EMAP like 3)
- CENPC (centromere protein C)
- ANXA2P2 (annexin A2 pseudogene 2)
- PTPRC (protein tyrosine phosphatase receptor type C)
- DNAJC4 (DnaJ heat shock protein family (Hsp40) member C4)
- DYNLL1 (dynein light chain LC8-type 1)
- KATNA1 (katanin catalytic subunit A1)
- NCR3 (natural cytotoxicity triggering receptor 3)
- ATP6V0D1 (ATPase H+ transporting V0 subunit d1)
- ANXA2P1 (annexin A2 pseudogene 1)
- PRKD3 (protein kinase D3)
- CCDC25 (coiled-coil domain containing 25)
- GHRHR (growth hormone releasing hormone receptor)
- MTMR7 (myotubularin related protein 7)
- ELAVL1 (ELAV like RNA binding protein 1)
- CTBP2 (C-terminal binding protein 2)
